# LBHD1

Organism: Homo sapiens
Source: CM4AI KOLF21J CRISPRi Gene Perturbation Atlas, Harmonizome

Up-regulated genes (249):
ACP1, ACP2, ADAM20, ADAM29, ADAMTSL5, AKR7L, ALDH1A1, ALDH3A1, ALDH3B1, ALDH3B2, ALDH8A1, ALOXE3, ANGPTL3, ANKRD10, AOC3, APOH, ARHGDIB, ARHGEF9, ARR3, BEND2, BMP3, C11orf86, C11orf87, C16orf86, C1orf141,
C6orf58, C8orf74, CA5A, CALR3, CAMK2A, CARF, CCDC185, CCDC80, CD48, CDKN2C, CELA2A, CFAP45, CFAP99, CHRFAM7A, CHST5, CHTF8, CIMIP2A, CIZ1, CLEC18B, CMPK2, CMTM5, CNTLN, COX7A1, COX8C, CPB2,
CREB3L3, CRX, CRY2, CRYBB3, CRYGN, CSRNP3, CTAGE15, CYBB, CYP26A1, DDX46, DISC1, DMBX1, DMRT1, DNAAF19, DRP2, DUOX2, DUSP15, EBF2, EIF4EBP2, EPCIP, ERBB3, EXOC1L, FABP12, FAM163A, FAM177B,
FAM209A, FAM3B, FATE1, FBXO39, FCN3, FGF20, FLRT3, FMO2, FMR1NB, FUBP3, GABPB2, GALP, GATA2, GET4, GJA1, GLB1L, GOSR1, GPR61, GRAP, GRP, GSTT4, GYS2, GZMM, H2AC13, HADH,
HASPIN, HBS1L, HES2, HIGD2B, HMGCLL1, HNF4A, HPGDS, HRCT1, HTR1E, HYAL4, IGSF22, IL1A, IL2RB, IL32, IMPG2, ITGB7, KCNJ15, KCTD1, KLK13, KLK7, KRT24, LCN2, LCN9, LDLRAD1, LGALS2,
LILRA6, LOC107986837, LRAT, LRRC26, LTA, LY6K, MADCAM1, MAEL, MAP1B, MAP3K4, MARK4, MEIS2, MGME1, MGP, MGRN1, MLC1, MMAA, MPHOSPH8, MRPS24, MTUS1, MYF6, MYH10, MYPN, NCBP2L, NFAM1,
NGFR, NLRP9, NOLC1, NOTO, NPIPB8, NPPC, ODF2L, OR10AG1, OR13A1, OR2AJ1, OR4D1, OR8D4, P2RX1, P2RY13, PAX8, PAX9, PCBD2, PCDHB10, PCDHB8, PCDHGA3, PCDHGB6, PCSK9, PDE7B, PDZRN4, PGAM4,
PGK1, PIGA, PNLIPRP3, PNMA5, PNOC, PODN, POTEJ, PRDM13, PRSS56, PSG9, PSMA8, PSPC1, PTPN22, PTPRD, RAET1E, RAMACL, RANBP3L, RAP1GAP2, RASA4, RELN, REP15, RGS11, RIF1, RNASE1, RNASEL,
RPL24, RPL36, RTBDN, RUNX3, SAG, SCRT2, SFTPB, SHTN1, SLC22A8, SLC25A26, SLC43A3, SLC51B, SLC5A11, SLC6A17, SMIM40, SPAG6, SPDEF, SPINK9, SPMAP2L, SPNS3, SPP2, SRD5A2, SULT1C2, TADA3, TAS2R1,
TBC1D28, TCEA3, TEKTL1, TLR4, TMED8, TMPRSS11A, TOP1MT, TREM2, TRPV6, TSPYL5, TTC22, TTF2, TTR, UBE2NL, UBQLN1, URM1, USH1G, VGLL4, WFDC1, WFDC10B, XKR3, YME1L1, ZNF84, ZPBP
